CLEC4E
Homo sapiens, Harmonizome dataset LINCS L1000 CMAP CRISPR Knockout Consensus Signatures

Link: https://ncbi.nlm.nih.gov/gene/26253
Set type: gene perturbation
Association: gene-gene associations by differential expression of gene A following perturbation of gene B
Measurement: gene expression by L1000 assay

Increased expression (249):
HBB, CARMIL1, HOPX, DNAJA3, JPT2, SFTPB, MAGEA3, NVL, ANOS1, DPYSL3, CLEC2B, LAMP3, SFTPA2, SCNN1A, ANKS1B, C7, EGR2, ADO, EXOC5, GLO1, PLK1, GIMAP4, RGS1, MYH10, ACAT2,
CD200, ADGRG6, FCN3, DHCR24, TMSB15A, CAND1, TMEM230, CD40, CXCL9, KRT1, ECHDC3, SRP72, CALD1, SNX10, CD99, NCAPD2, CCNA2, SET, IMPA2, SPON1, HPGD, POLR3K, IVNS1ABP, PRDX4, UNC13B,
MOXD1, CDCA3, FZD6, ADGRF5, PGD, SLC35E2B, CFI, HAL, SRSF1, TIMP3, RARRES2, XPO7, KIF20A, CD320, MYO1D, SERPINB3, STON1, CARHSP1, GIMAP6, PSAT1, NELL2, F2R, GZMA, LGR4, BCHE,
TMEM204, SLC6A8, DCTN4, EMP2, BPHL, RETREG1, ILF2, CETN2, C4BPA, WASF2, CD93, FUT1, VKORC1, SCGB1A1, HLA-DPA1, HACD3, SHROOM2, RAPGEF5, LAPTM4B, PTGIS, SFTPC, PDZD2, CAV2, NID1, LAMA4,
RPS6KA2, RGCC, CADM1, TMEM45A, PSMC3, CCL4, CRNKL1, FGG, FANCG, ALDH3A2, SLAMF7, MYO1B, GANAB, CHI3L1, ARPP19, CCL14, FBN1, SEMA4D, FAM13A, SLC25A6, FRS2, NETO2, ACADL, SLC39A8, ALDOC,
NCAPD3, HOXB6, CXCL11, ASH2L, CXADR, NQO2, ARG2, SKAP2, TFAP2C, TAF9B, FOCAD, RNASE6, RRAGA, FCMR, GASK1B, MAGEA12, NINL, RDX, ID4, APEX1, ZMYND11, ERBB3, RXYLT1, DEGS1, SLC27A2,
SNX13, BRCA1, ESPL1, MECOM, SYNPO, KIF1B, UTRN, KIF14, VPS72, CD2, VNN1, SERPINB4, COMMD10, DCAF10, MRS2, ASF1B, PBX1, CAPRIN1, PDE4B, GSTM3, COG7, PCK1, PIGK, SFTPD, SIRT3,
PRF1, CNPY3, MTHFD1, COPS4, CELSR1, NDNF, PRDX2, GSTA1, ALDH5A1, CYP2B6, LTA4H, HMGB3, BNC2, UPB1, PTGER3, SERBP1, HOXD1, TDP1, SNRNP25, KIF23, CSE1L, GEMIN2, STOM, LMAN1, MRTFB,
SSR2, GPC3, SRM, TCF21, ZBED5, PSRC1, H2AZ2, NRN1, PTPN13, GPR171, NREP, SPP1, B3GNT1, GTF2I, CLDND1, WDR26, AOPEP, GNPTAB, TGFBR2, MTARC1, EHBP1, HYOU1, AURKB, CENPF, LUM,
SPAG5, MNDA, MAPK1, ACO1, EFNA1, PARVA, RNF14, KLHDC2, SHTN1, RIOX2, ADCY3, TOP2A, CITED2, RPS4Y1, LCP1, GCH1, GBP1, CASP1, ASPM, HLTF, GDE1, CHKB, DEFB1, FGA

Decreased expression (250):
BMP4, TIMM22, DKK1, HSPB1, KRT19, MT1X, LGALS1, OLFM4, LGALS3, APOD, PLK2, MT1E, SSBP2, GABRP, CXCL8, KRT23, MYBPC1, LTF, SNAP25, XYLT1, AOC1, BIK, TNNT1, TPM2, LYN,
ANXA1, KRT7, HSPA1A, CRYAB, HTRA1, PITX3, TPBG, PLAUR, CLU, STK26, DUSP5, CYP1B1, HMOX1, TCL1A, MT1G, CCN3, RGS4, NT5E, CST3, SPRED2, S100P, TAC1, PCP4, ELAPOR1, SMURF2,
GPRC5A, EFHD2, MMP7, GRIA2, ENC1, BASP1, TGFBI, SERPINB2, IL6, SPOCK1, H1-0, FNDC3B, SCGB2A2, CLTB, PCOLCE2, MT1H, EREG, BBX, EFHD1, RTN2, ATP2B1, TM4SF1, REG3A, LOXL1, MT1M,
ARMCX1, STC2, REG1A, SERPINA1, CHGB, NRCAM, S100A11, KRT20, SLC2A10, TIMP4, NPC2, CRABP2, CXCL5, PDLIM4, DHRS2, MINK1, DNAJB2, HMGCS2, CDKN1A, PRSS3, PROM1, TENT5A, NAMPT, PENK, MIR22HG,
GALNT1, TBX3, KLF2, LGR5, FABP7, THBS4, AKR1C3, EMP1, RHOBTB3, CYRIA, CREB3L1, MT1F, MT1HL1, DEPTOR, CAPN6, SPINK1, EFNB2, GCNT1, KRAS, CXCL3, LAMA3, RELB, ITGB4, CXCL1, SYT1,
EIF5A, TUBA4A, XIC, PTK2B, CFD, NEAT1, AZGP1, CFB, JUNB, KRT5, ATP1A2, SPRY2, DGKZ, BMP2, EDN3, FTH1, BIN1, RRAGD, FBN2, VAMP1, ANPEP, STXBP2, SAT1, SOX9, SCPEP1,
KDM5A, AKAP12, PSTPIP2, IFI6, KRT18, VIM, FAM110B, RAP2A, MAP1LC3B, AKAP8, MFAP5, PBXIP1, AKR1B1, S100A10, DLK1, GSK3B, NTRK2, ISG20, PHLDA1, CD74, CEBPB, S100A6, PDE8B, BCL3, TRIM8,
SPIB, PARP12, SLC26A3, GLUD1, ACSL5, TSPO, SFXN3, OAT, PIK3R1, LMNA, RUBCNL, GRN, CRABP1, CLASRP, TMT1A, DEFA5, IER5, NFASC, DNAJC6, TNIP1, SLC39A4, IGFBP6, OSR2, GATAD2A, TSC22D2,
PEG3, ANXA2P2, LGMN, ZNF423, PTK2, ADAMTS5, GPNMB, MBD2, RASGRP2, GAD1, CD9, FXR1, ADCY2, ZIC1, HSPH1, PLOD2, MYT1L, CTSE, VAMP2, BTG1, PTPRE, MAP4K4, ZNF91, HMGA1, VASP,
INPP4B, PHF1, BBLN, GSTK1, INHBA, LCN2, NIBAN1, EMP3, ACADVL, LGALS4, CNTN1, PDE4A, RABGAP1L, KCNJ16, QPCT, MGP, PID1, PHLPP1, ZBTB18, GALC, PIGR, IFIT1, ASAP2, TRIM29, PARP8
